CPC005 VCAP 24H-gr 103691-10.0
Homo sapiens, Enrichr library LINCS L1000 Chem Pert

Set type: genes differentially expressed after treatment with a drug or compound
Resource: https://clue.io/

Up-regulated or higher (9):
ATP6V1E1, C6orf47, CFAP45, CHRDL1, GTF2E2, IDH2, MAN2B1, NOTCH1, SOX11

Down-regulated or lower (15):
ALOX5AP, APAF1, APOE, CALCRL, CCDC30, COCH, KCNMA1, NRP2, NTRK2, POU3F2, PSG3, ZNF329, ZNF862, ZSCAN18, ZSCAN2
